CPC019 VCAP 24H-BRD-K46373671-10.0
Homo sapiens, Enrichr library LINCS L1000 Chem Pert

Set type: genes differentially expressed after treatment with a drug or compound
Resource: https://clue.io/

Up-regulated or higher (130):
ACAP1 ACTB ADAMTS7 ADAR ADCK2 ADCY9 ADCYAP1 ADH5 ADRA2A ADRA2B AGPAT3 AGPAT4 AHCYL2 AK2 AKAP13 ALPG ANXA2P1 AP3S2 APBB2 APEH APIP APMAP APOE APPBP2 ARHGAP33
ARHGEF3 ARID1A ARPP19 ARTN ASB4 ASIC2 ASPN ATP5MJ ATXN2L AURKA BABAM2 BAG4 BAX BBIP1 BCAP29 BRF2 BTBD7 BTD C2 C5 CACNA1I CALHM2 CALM1 CALU CAPN1
CAPRIN1 CAV1 CCDC144A CCKAR CCNA2 CDC14B CDKN2D CDO1 CEP72 CFH CFI CLEC4A COPZ2 COX7A2 COX7C CPA2 CRBN CREB1 CSNK2A1 CUL5 CYP17A1 DDR2 DHRS2 DLGAP2 DNAH6
DPM2 EDEM2 EIF1AX EIF1B ENPP1 ESYT1 ETAA1 FGA GFAP GPER1 GSTZ1 H4C4 HBB HHEX HLA-DMA HLA-DRA IQGAP1 ITCH ITGAV MAPKAPK5 MEST MLLT11 MTCL1 NET1 NOP14-AS1
NPY NRSN2 NRTN PKP3 PLS1 POGLUT2 POLG2 PPARG PPIG PPIL2 PPP2R5B PRKG1 PSMC6 RABL6 RPL18 SKIC2 SLC25A13 SPACA9 SPAG7 STX1A SYNGR3 TM4SF1 TMEM230 TMEM97 TPI1
UBE2J1 UBQLN2 WASHC3 WASHC4 ZC3H7B

Down-regulated or lower (84):
CTTN FKBP4 MFNG F2R ARL1 CRK G6PC2 PRKACA ASGR1 CASP3 IGFALS ANXA2P3 CLIC3 TASP1 ADAMTS6 H2AC6 DUSP4 RPL39L HTR2C GRAMD4 CROCC ATM MAGI1 CYP2A7P1 CD44
MRPL19 ABHD2 APBA2 CABIN1 SHB EED DOK1 SRC AKR1C1 ATP2C1 CAPN2 CEP41 HILPDA DPP6 PDE4DIP ACTB AUH CDK2AP1 COX5B KIF18B MOCS2 HS3ST1 CLCA1 C6orf62 PSMG1
ALOX12 ACSL5 C19orf53 BIRC3 TUBB6 MBNL2 HS6ST1 H2AC4 CNOT4 DCTN1 FER1L4 CDK19 MAPRE3 CIAPIN1 RFX5 HNRNPL HTR3A FTCD CSNK1G1 EPO SLF2 EFCAB14 HLA-DRA COPB2 SMNDC1
DNAJC9 FXYD7 ADGRE3 ICA1 LPGAT1 TPD52L2 IFFO1 SESN1 PTPRK
